Organism: Homo sapiens
Source: Enrichr library LINCS L1000 Chem Pert
Set type: genes differentially expressed after treatment with a drug or compound
Resource: https://clue.io/

Up-regulated or higher (74):
ADCY2, CYTH1, DPM2, ITGA2B, UTP14A, AP3S2, ECEL1, GAPDH, CHD8, CACNG5, SMNDC1, HOMER2, CCR9, DYSF, FAM174C, CAPN10, CDK10, ALMS1, DNAI2, SMYD3, CARMIL1, PTK2B, PTPRF, DYRK2, FAIM,
CXXC1, PNP, EI24, TAF1A, ATOSB, P4HA2, GNL3L, CEP104, CFH, CCHCR1, CCDC59, SHTN1, NPC1, ATP2C1, ARL6IP1, GPR107, SZRD1, C11orf71, ODR4, CAV2, PHKB, ADCYAP1, KRTAP9-9, RAD50, HTATSF1,
H2BC4, CACNG4, RASL12, KSR1, CA14, CDKN2D, HEMK1, TSKU, ATXN10, LAP3, ELF5, TBC1D1, PRCP, JPT2, THEMIS2, SPEN, C1orf116, INKA2, CCND2, ATP2B1, CDC40, ARID5B, BCL7C, ATG9A

Down-regulated or lower (25):
- ADGRB3 (adhesion G protein-coupled receptor B3)
- ANXA2P2 (annexin A2 pseudogene 2)
- APOL5 (apolipoprotein L5)
- ARHGAP25 (Rho GTPase activating protein 25)
- ARL3 (ARF like GTPase 3)
- ASS1 (argininosuccinate synthase 1)
- B4GALT7 (beta-1,4-galactosyltransferase 7)
- CALY (calcyon neuron specific vesicular protein)
- CNOT4 (CCR4-NOT transcription complex subunit 4)
- EPHB1 (EPH receptor B1)
- FAM53B (family with sequence similarity 53 member B)
- FBXO11 (F-box protein 11)
- GAPDH (glyceraldehyde-3-phosphate dehydrogenase)
- GFPT1 (glutamine--fructose-6-phosphate transaminase 1)
- GPR161 (G protein-coupled receptor 161)
- GPR85 (G protein-coupled receptor 85)
- IDS (iduronate 2-sulfatase)
- IL6ST (interleukin 6 cytokine family signal transducer)
- LSR (lipolysis stimulated lipoprotein receptor)
- NCKAP1 (NCK associated protein 1)
- PCBD1 (pterin-4 alpha-carbinolamine dehydratase 1)
- SNHG20 (small nucleolar RNA host gene 20)
- TRIM2 (tripartite motif containing 2)
- ZSCAN18 (zinc finger and SCAN domain containing 18)
- ZSCAN2 (zinc finger and SCAN domain containing 2)

Gene set: CPC014 PC3 24H-x0379-10.0
